Set: CPC011 HT29 6H-epirubicin hydrochloride-10.0
Species: Homo sapiens
Database: Enrichr library LINCS L1000 Chem Pert
Set type: genes differentially expressed after treatment with a drug or compound
Resource: https://clue.io/

Up-regulated or higher (32):
FBXL8 TGFBR2 RSU1 NPM1 CD40 PHC1 DDX27 HNRNPA3 ZC3H7B IL27RA MEIS3P1 NUSAP1 KRT31 EID1 IGFBP1 MFNG LETM1 PTPRC IL22RA1 CLOCK NPY ACTG1 GYG2 PPP2R5A IGFALS
BIRC3 IFI44L NRP1 KDSR IGF2R HAX1 PDE4DIP

Down-regulated or lower (77):
AASS, ABCA5, ABCA6, ABCC6, AKR1B1, AMDHD2, AP3S2, APOC1, ARID5B, ATP8B4, AURKA, BAD, BATF, BBIP1, BNC2, C6orf120, CA12, CA4, CARMIL1, CBFB, CCDC40, CCL19, COL10A1, COL11A1, CTSE,
CYLD, DAG1, DDIT4, DDX17, DSG2, EED, EGFR, EML3, FBXL6, FKBP4, GRB10, GYS1, HAND2, HDAC6, HEG1, HNRNPD, HOXD10, HS3ST1, HTATSF1, ICAM1, ICAM3, JADE2, JMJD6, KAT6A, KLHL21,
LIPA, MAP2K5, MAP3K4, MAPKAPK2, NNT, NUS1P3, OXA1L, PARP1, PHGDH, PSMC6, RECK, SESN1, SH3BP5, SMNDC1, SOX11, STAT5B, TASOR2, WASHC3, ZNF586, ZNF783, ZNF839, ZNF862, ZNF93, ZNHIT2, ZPBP,
ZSCAN12, ZYX
